# BRD-K64266251

Organism: Homo sapiens
Source: Harmonizome dataset LINCS L1000 CMAP Chemical Perturbation Consensus Signatures
Set type: small molecule perturbation
Association: gene-small molecule associations by differential expression of gene following small molecule perturbation
Measurement: gene expression by L1000 assay

Increased expression (242):
FAM50B, KDM8, PIK3C3, PEF1, DESI1, ZNF287, RPAP3, ITPR1, IFT70A, PLCB4, SYNRG, GABRA6, BTN2A2, VPS35L, TAS2R14, M6PR, TXLNA, NIT1, NSUN7, TRIM44, CCR2, DGLUCY, SEMG2, COPZ1, ORAI3,
HAUS5, NFS1, SFI1, CSN2, ZNF302, GATAD1, FOXA1, PPP1R8, NRN1, FAM204A, RELN, CSN1S1, SETBP1, ECM2, LASP1, SRRM1, IQCH, NR1H3, BTN2A1, PRPSAP2, PUM1, ELK4, IFT74, HARS2, PDE10A,
HGSNAT, BTN3A2, PRSS16, NUP205, CCR1, CBX5, THUMPD1, PFN2, RAB1B, GLRB, GDI2, TDRD12, CCR5, FAM114A1, TBCB, RBPJ, PKD1, PARL, THNSL1, PIK3R3, COMT, RARS1, LDHB, CSAD, WDR59,
TSC2, CEP170, NF1, DGKB, SLC20A2, MYLK, TMEM258, MSH3, SSX1, ZNF280D, RPGRIP1L, LRP5L, CD63, PLA2R1, ZBED5, KERA, DNAJC16, STAT5A, DDHD2, FAM13C, ANGPTL2, NEU3, ST18, ZNF154, BTN3A3,
LRP6, RASSF9, S100PBP, NID2, FNTA, KCNJ2, PTGDR, MAGIX, RERGL, REPIN1, STX4, KCND1, PHOX2A, WASHC5, NR0B1, MFSD1, TMEM186, NCOR1, DIAPH3, TLE2, TRIT1, CISD1, NEK1, IFT46, ZNF467,
RIPOR2, KIAA0319, EIPR1, ETV1, FPR2, RNF41, DLGAP1, OR2B6, DDX23, TRIM27, NUMA1, C2CD3, RPH3AL, ZNF280A, GZMK, TMEM231, RAB26, RAB28, KRT15, UBE2Z, KRIT1, AGO1, NDUFB2-AS1, PYCR1, DCAF1,
JAK2, ESYT1, CTSK, BRD8, GNAT3, PPP1R9A, SLC16A4, ARG2, KLHL3, TCEA2, ENOX2, MYL6, PPIE, FBXL5, PACRG, LDLRAD4, CCNT2, ACOT13, SELP, RIMS1, IKBKB, ZCCHC24, TIMELESS, CSN3, PSMB2,
MR1, LRRC14, P2RY13, BRD3OS, HOXC10, ANXA7, INTS9, MARK1, VPS39, CASC3, GP6, TRAPPC11, GIMAP5, NMBR, MRPS14, LRRC49, RFX7, IL7, GSE1, LRCH3, TERF2, ADAMTS20, EIF4ENIF1, ZNHIT6, IFT56,
EYA1, ASXL2, RBFOX2, CDC5L, KIF4A, HNRNPA1, ZNF227, GOLGA1, MAGEA12, PSMB3, TP63, GPKOW, ECT2, IFT81, COL15A1, MXRA5, SF3A3, C1RL, PHC2, ITGBL1, EHD3, PBX1, FADD, TNC, CDKN2AIP,
DNTTIP2, IFI16, MMP16, BCL9, CYP39A1, IDO1, LMF1, ZNF426, NDUFB2, RTCB, PRAME, KIAA0586, TMEM248, MUC7, DPY19L2P2, CEP72, CACNA1A

Decreased expression (333):
RPIA, TMSB10, DNASE1L2, NMRK2, TACR3, DOK3, TPSD1, HS6ST1, UCN, OBSCN, PYY, ST6GALNAC4, HEYL, GDPD3, KLK14, TH, PHKG1, COX5A, PYY2, UROS, GJD2, GCM1, TMEM259, PIN1P1, SAMD4B,
EPN1, BTNL8, PDGFB, PHF11, TMEM160, TOP6BL, GPR173, DDN, ATP1A3, CATSPERZ, PDCD1, CLDN18, GRK2, SNN, HRH2, PRR34, CDHR5, COLQ, S100G, NEFM, FNDC8, CBX2, UBE2M, PPP6R1, GAP43,
GUK1, OVOL1, SLC6A4, AGER, ISOC2, RNASET2, BSG, MMP17, NAA16, MAP3K10, PPP6C, MAPK3, DHX34, DOC2A, NEDD9, GNAI2, SYN1, PIP5K1B, AVP, TOM1L2, NPAS1, WNT7A, IL22RA1, SMPD2, CYP46A1,
CCDC70, BOK, PDZD2, FGF6, CLPTM1, OSBPL7, SH3GLB2, CLTB, TMEM59L, CYP11A1, TREX2, ADGRB1, GBX1, CD79A, CDSN, ZBTB7B, VWA8, CDKN1A, PSORS1C2, CALY, SNAI1, GRK1, SLURP1, TNNI1, GLRX5,
CHRNA3, GRIN1, RBFOX1, ALLC, DBNDD1, SGCA, ACSS3, ZNRF4, TBX10, SLC47A1, FRMD1, TIMM44, TRIM15, HAND2, ITPRID2, FABP7, DGAT1, PRRG2, ACOT8, DUX4L8, PTCRA, CACNA1E, BAK1, LAMP5, EDN1,
NFKBIB, ABHD8, RFX2, FGF21, NDUFA3, LTK, TULP1, PLA2G10, ATOH1, SCN3B, POU2F2, MICA, FZR1, PREP, MTRR, MYO15B, BBLN, NSMF, PAX7, TGM3, TSPO2, MYCNOS, EMX1, TGM5, KANK3,
SLC7A1, OXCT2, INHA, KRT83, DNM2, DENND1C, TMC7, MYH6, FBXO24, ART4, ITPKC, MYH7, ITPKA, SIGLEC5, GRM2, ZBTB32, GRIK4, PRMT1, ABCG4, SLC6A13, RBM38, IFI27, MTDH, ROBO4, PHF7,
HNRNPUL2, NDRG4, NR2E1, TNNC1, EHD4, DDX51, PCYT2, CAMKV, CHODL, FBXW2, ATP6V0B, CLIC3, APOBEC2, PAPSS2, HPCAL4, SPIB, DBH, PPP2R1A, RPL28, GUCY1B2, OR1F2P, HRAS, TCAP, IL36RN, MAFK,
SST, AQP4, CPTP, TM4SF5, PCDH1, LRRFIP2, HSD3B2, KCNQ3, WDR62, NECAB2, ACOT7, TAF1C, ADIPOR1, MRPL12, MARK2, ABCD1, ZFTRAF1, SIGLEC8, TNNT2, GNRH2, NEK3, PGF, B3GNT3, CYP19A1, ERC2,
IDUA, TUBA8, KCNQ2, GET1, HABP4, ECM1, BOP1, LHX5, PRRG3, IGF2-AS, CHSY1, GDPD2, EPAS1, MTRF1, GJA8, VWA7, GPR135, PPIL6, DPM2, SERPINE1, NOP14-AS1, RASSF7, TOMM20, SLC9A3, COL4A2,
RCC1, PRKCG, RPL3L, EFNA2, CDK18, GSDMD, CAPN5, CTSD, ARR3, BTNL3, SH3BP2, PSMF1, FGF22, SPAG8, IL21R, ALS2CL, NPHS1, CHD1, NEUROG3, CRYBB2, LGALS4, PRDX6, CASZ1, KCNS1, PDE6G,
LRRC75B, CAMK2A, NRCAM, GMPPA, OLA1, PLIN4, SOX21, ANKRD1, CRYBA4, HROB, MLN, GSN, PXMP4, NCBP1, EZR, ODF1, SIT1, SNCB, NUTF2, NOVA2, SLC68A1, KMT2D, KCNK7, GFUS, MEP1A,
NTSR1, PSPN, INSL3, CARM1, TMSB4Y, ADISSP, ACTN2, SSTR3, RGS6, HSD17B2, MYL11, KLK10, FRMD4A, APH1A, ZNF428, ATXN2L, CSF3, NKAIN1, ESRRA, GFRA3, ST3GAL4, MAPK8IP2, CHRNE, DNAAF8, ADPRH,
PKIA, FRS3, GLRA2, WNT10B, ZNF787, LOC202181, EMD, ILKAP
